# RVX-208

Organism: Homo sapiens
Source: Enrichr library LINCS L1000 Chem Pert Consensus Sigs
Set type: genes differentially expressed after treatment with a drug or compound
Resource: https://maayanlab.cloud/sigcom-lincs/#/Download

Up-regulated or higher (241):
SINHCAF, TCTN3, PTER, EMX2, BUD23, FAM171A1, BBOF1, UAP1, SLC15A2, LMO4, STAG2, LPL, GDE1, NOTCH3, STEAP1, CXADR, S100A6, PPOX, PTP4A1, SEC14L2, APLP2, UBL3, BAG1, HIGD1A, E2F2,
SSX2IP, TMEM106B, UBL5, TRAPPC3, PER3, PAK1IP1, NAMPT, TUBB4B, CDKN2AIP, CLCN3, DRC9, EPHA3, SLC30A9, TM9SF3, BTG1, PTN, LGR5, ATP5MF, TENT5A, JUNB, TAGLN2, SLC4A4, AZU1, PCBP2, LMNA,
HSDL2, AGT, AMACR, SLC22A4, PPIH, MAP7, LRIG1, FTH1, CHMP1B, RPS4Y1, ATP2B1, CST3, CSGALNACT1, PRAME, RBP1, PCK1, LSM3, EIF2AK1, DAZAP2, APOBEC3B, RGS2, SMAD1, AKR1C3, IRS2, TMEM185B,
NAB1, LYRM4, SLC44A4, SLC25A14, PCP4, ADAMTS5, PLEKHB1, IPCEF1, GSTM3, DEFB1, TWF1, RAB13, ISG20L2, RFK, PLTP, CPA3, PDE8B, DAXX, MDK, CHMP4A, IMPA2, SP3, REG3A, ID1, VRK1,
GTPBP8, PRPF4, PPA2, UQCRQ, EPHA4, NMT2, OLFM4, MYCL, POMZP3, CLC, RRS1, RNASE2, MLF1, AIMP1, MSMB, CXCL2, PFDN5, FUCA1, FMO5, SORD, CKB, COA1, CYBRD1, PSMB4, EIF1AY,
CPS1, LRRN3, DEPP1, AURKB, GALC, FLRT3, GJA1, AKIRIN1, IGFBP2, KIAA0232, FBXO3, DSP, NME4, GNG11, PFN2, CACNA1A, PNKP, SHOX2, ID4, NFATC3, DLX2, ATP5MC2, ABHD2, CRLF1, SHC1,
ING3, KRAS, TPSAB1, ODC1, CYB5A, LETM1, COQ2, AOC1, TOX3, EIF3I, TMEM14B, TCIM, PTGES, TPSB2, ARHGEF12, GALNT3, HNRNPD, PDP1, CDK1, SPATA2L, NR1D2, SFPQ, VDAC1, UCHL1, ZMAT3,
TGFBI, AKR1B10, NCAPG2, SERPINA3, RAPGEF2, PLCB3, RPS5, LBP, TTLL1, SRC, HAT1, GCLC, LTF, GRIA2, ADI1, VWA5A, NEFH, CNOT4, PPP3CA, ZIC1, GLUD1, PLPP3, TPD52L1, JUND, CLU,
EPB41L4B, KDM5D, CDS1, CREM, NQO1, FAM107A, MARCKSL1, NPY, QDPR, MT1M, TMEM168, PTP4A2, HNRNPA0, PRPF40A, ARL5A, CD93, SORBS2, KRT16, MRTFB, NAT1, HNMT, PHYH, SEPHS1, MSRB2, UBR7,
KCNG2, PERP, ZBTB38, ACTB, TFF3, PGC, EFNB2, PER2, AKAP7, SERPINI1, LRBA, RAB14, CD59, RHOB, KRT5, NME5

Down-regulated or lower (245):
PDGFRA, SIGLEC1, ARHGDIB, LAMC2, CHAC1, SOX10, BGN, PNN, PLXNB2, HSPA2, MYLK, PLXNC1, WT1, MGLL, SLPI, CEACAM1, SCD5, IFITM1, ZNF83, GABRE, RAP1GAP2, SERPINB5, CXCL10, NCF2, XAF1,
RNF130, RND3, ZBED2, TIMM9, BHLHE41, TRAM1, TLR4, EPS8L2, C1QA, PLAAT3, GBP2, IFI44, CD200, SWAP70, NPIPA1, HOXB7, SLCO3A1, PPFIBP2, MTUS1, SERINC5, BST2, MMP1, NMNAT2, PTTG1IP, GREM1,
FUT1, STAB1, ASS1, RABGGTB, ACTG2, TRIM14, CLEC2B, TIMP3, APOD, MYO1D, MAGEA3, PDGFRL, FZD6, PDE8A, DNAJB6, P2RX5, PAN2, HAPLN1, RAB29, MFGE8, TMT1A, SLC7A5, DTX4, SNX7, CSF1R,
CDKN1C, PLAT, PLAU, TPP2, SQLE, FN1, FABP4, DHRS2, DKK1, PIEZO1, PLEKHG3, CDK5RAP3, LGALS3BP, AHNAK, PRELP, RABAC1, ITM2C, NOTCH2NLA, PTGIS, LPIN1, ALDOA, COL6A2, FAP, ADGRG6, RTCA,
CD55, NPIPB3, ACSL1, COL10A1, FILIP1L, GAB2, GHR, IFIT1, MFSD1, SRD5A1, EEF1A2, AEBP1, CAPN3, IFI6, RFTN1, GNAI1, DLK1, FGFBP1, KCNN4, ADH1B, MICAL1, HEPH, CEACAM5, PEG10, C1QB,
PEG3, SERPINA5, HOXB6, DHCR24, CLIC5, RGS10, PRKCQ, PLIN2, DPYSL2, CDH11, ZNF706, ASPA, AMIGO2, MTR, COL11A1, OGT, PDPN, STK10, C7, SLC7A7, SLIT3, THBS2, GNA15, F2RL1, MRC2,
CCN1, TTN, FXYD5, PMM2, SAMD4A, IGFBP4, SMC1A, AKT3, HSPA6, ISG15, SLC12A2, SHB, BICC1, CCN2, CILP, CASP10, PLPP2, TFAP2C, SYNM, SNAI2, FBP1, FNBP1, NFKBIE, TAGLN, CEACAM6,
MFAP5, COL6A1, IFI44L, MYRF, PLCXD1, CD81, CRYBG1, SERPINA1, SCD, PROM1, RRAS2, FA2H, ANK2, RNH1, RTN2, RBM34, PXDN, ITGAM, IGFBP6, FBLN1, DOCK9, SIRPA, MAGEA6, GOLGA8A, TPP1,
PIEZO2, ANO1, TFRC, EVI2A, OAS3, EPYC, SNX10, LAPTM5, JAM3, CCNB1, ACTA1, ACAT2, NDRG1, TNNT1, SGCE, IKZF1, RAPGEF5, LY6E, MUC5B, SCRG1, VAMP1, TENT4A, PIM1, ISLR, KIAA0930,
LAIR1, MYH10, PFKFB3, PLLP, MB, LIPG, SLC35F2, POLG2, COL9A3, QPRT, ST6GAL1, TMC6, TRIB3, SEMA3C, MYL2, ASPN, SLC17A9, RBM26, EHD3, GCH1
